ARHGAP39
Homo sapiens, CM4AI KOLF21J CRISPRi Gene Perturbation Atlas, Harmonizome

Up-regulated genes (220):
ABCC11, ACP4, ADAP2, ADGRL4, AHNAK, AKAP1, AMBN, AMDHD1, ANKRD27, ARHGAP20, ASB4, ATP12A, AVP, B4GALNT2, BARX2, BLNK, BLOC1S6, BOK, BTNL9, C11orf52, C12orf57, C12orf71, C13orf46, C2CD5, C5AR2,
C8orf74, CABP7, CALHM1, CALML6, CASP4, CCDC198, CCNI2, CCR9, CD86, CDC20B, CELF6, CFAP141, CHST2, CLDN34, CLRN1, CRYBB2, CSF1R, CSNK1E, CXCR5, CXorf65, DAPL1, DEFB134, DHRS2, DNM2, DRC1,
DUOXA1, EIF4E1B, ELFN2, EMP1, EPN3, ERCC6L, ERICH6, ERICH6B, FAM43B, FBXO40, FERMT2, FNDC9, FOSB, FPR1, FXYD4, GABRD, GAS2L3, GFI1, GJD2, GOLGA6B, GOLGB1, GRAMD1C, HHIPL2, HIP1R, HTD2,
IDO2, IL11RA, IL15, IL15RA, IL6, IMPG2, INTS7, IRF8, ITK, IZUMO4, JAG2, JAML, KCNJ16, KCNV1, KIAA2012, KITLG, KLHDC1, KLHL41, KLK11, KLRC1, KRT15, LAG3, LAX1, LEMD1, LHCGR,
LMX1A, LOC124901449, LRRC15, LRRC17, LRRC66, LRRC74A, LYPLA1, MACROH2A2, MAFB, MALL, MAPKBP1, MAPRE1, MC5R, MEIOSIN, MIP, MISP, MMP13, MR1, MS4A13, MSC, MUC5B, MUSTN1, MYBPC3, MYH13, MYO1G,
MYOG, NDP, NME8, NR1H2, NR1H4, NT5C, NT5DC4, NUDT18, NXNL2, OCSTAMP, ODAPH, OR10A3, OR10G3, OR10G4, OR2A7, OR2AG1, OR52N1, OR56B1, OR9Q1, OXGR1, PCDHA13, PCDHGA7, PCDHGB4, PDCD1, PDCL3,
PDE1A, PDZD8, PGAM4, PLA2G2C, PLA2G4E, PLBD2, PLEKHD1, PNMA8B, PRM1, PRND, PTGDR2, PTGER2, RAET1G, RASSF10, RFPL3, RNF222, RNFT2, RPS27A, SAMD15, SDS, SEL1L2, SERPINB3, SETDB1, SKIDA1, SLC10A1,
SLC22A31, SLC37A2, SNTN, SOX18, SPAM1, SPDYE2B, SPDYE9, SPINK1, SPINK13, SPINK9, SPNS3, SRBD1, SSTR1, ST6GALNAC2, STKLD1, SYCP2, SZT2, TAF7L, TAS1R1, TBC1D28, TEKT5, TEX13D, THEM6, THPO, TLDC2,
TMA7B, TMEM151A, TMEM236, TMEM40, TMIGD3, TMPRSS4, TMX3, TNFSF10, TSLP, TSPAN6, TTC36, UNC13C, VSTM5, VWF, XPNPEP2, ZCCHC9, ZNF267, ZNF534, ZPLD1, ZZEF1
